Screen: Increased/decreased resistance to drug in K-562, Ethidium bromide 100.0 ng/mL
Species: Homo sapiens
Database: BioGRID ORCS
Description: CRISPR screens were carried out using different small molecule mitochondrial inhibitors to study genetic pathways that aggravate or suppress mitochondrial dysfunction.
Cells: K-562 (Chronic Myeloid Leukemia Cell Line)
Setup: Drug Exposure, 15 Days, Ethidium bromide 100.0 ng/mL
Phenotype: cell proliferation
Library: Brunello (human) (CRISPRn, knockout, Cas9)
Format: Pool, positive and negative selection
Genes scored: 11102
Analysis: Delta Z scores
Hit criterion: Score.1 (Z-score) < -2.4 OR Score.1 (Z-score) > 4.8
Study: To TL (2019), PMID 31730859

Hits (56):
- ATP5IF1 (ATP synthase inhibitory factor subunit 1): Z-score 15.9
- MARS2 (methionyl-tRNA synthetase 2, mitochondrial): Z-score 8.44
- MCAT (malonyl-CoA-acyl carrier protein transacylase): Z-score 7.49
- RPUSD4 (RNA pseudouridine synthase D4): Z-score 6.61
- TWNK (twinkle mtDNA helicase): Z-score 6.56
- YARS2 (tyrosyl-tRNA synthetase 2): Z-score 6.48
- GATB (glutamyl-tRNA amidotransferase subunit B): Z-score 6.43
- MRPS34 (mitochondrial ribosomal protein S34): Z-score 6.41
- ATP5F1D (ATP synthase F1 subunit delta): Z-score 6.34
- HSD17B10 (hydroxysteroid 17-beta dehydrogenase 10): Z-score 6.32
- DPH3 (diphthamide biosynthesis 3): Z-score 5.93
- AGPAT5 (1-acylglycerol-3-phosphate O-acyltransferase 5): Z-score 5.87
- POLG2 (DNA polymerase gamma 2, accessory subunit): Z-score 5.81
- COX17 (cytochrome c oxidase copper chaperone COX17): Z-score 5.75
- PMVK (phosphomevalonate kinase): Z-score 5.75
- TAMM41 (TAM41 mitochondrial translocator assembly and maintenance homolog): Z-score 5.63
- HSD17B12 (hydroxysteroid 17-beta dehydrogenase 12): Z-score 5.62
- MRPL17 (mitochondrial ribosomal protein L17): Z-score 5.56
- REXO2 (RNA exonuclease 2): Z-score 5.53
- DDX28 (DEAD-box helicase 28): Z-score 5.44
- RBFA (ribosome binding factor A): Z-score 5.39
- QRSL1 (glutaminyl-tRNA amidotransferase subunit QRSL1): Z-score 5.38
- MTG1 (mitochondrial ribosome associated GTPase 1): Z-score 5.36
- ATP5F1A (ATP synthase F1 subunit alpha): Z-score 5.36
- PET117 (PET117 cytochrome c oxidase chaperone): Z-score 5.35
- RPP21 (ribonuclease P subunit p21): Z-score 5.33
- TIMM10 (translocase of inner mitochondrial membrane 10): Z-score 5.31
- SFXN1 (sideroflexin 1): Z-score 5.3
- MTERF4 (mitochondrial transcription termination factor 4): Z-score 5.23
- COA6 (cytochrome c oxidase assembly factor 6): Z-score 5.21
- METTL17 (methyltransferase like 17): Z-score 5.18
- COX11 (cytochrome c oxidase copper chaperone COX11): Z-score 5.14
- MOCS3 (molybdenum cofactor synthesis 3): Z-score 5.05
- DOHH (deoxyhypusine hydroxylase): Z-score 5.02
- TRMT5 (tRNA methyltransferase 5): Z-score 5
- NDUFB4 (NADH:ubiquinone oxidoreductase subunit B4): Z-score 4.97
- GTPBP8 (GTP binding protein 8): Z-score 4.96
- PRORP (protein only RNase P catalytic subunit): Z-score 4.95
- NHLRC2 (NHL repeat containing 2): Z-score 4.93
- DNLZ (DNL-type zinc finger): Z-score 4.93
- EARS2 (glutamyl-tRNA synthetase 2, mitochondrial): Z-score 4.84
- POLR2L (RNA polymerase II, I and III subunit L): Z-score -2.41
- HMGCS1 (3-hydroxy-3-methylglutaryl-CoA synthase 1): Z-score -2.41
- ENO1 (enolase 1): Z-score -2.42
- PSTK (phosphoseryl-tRNA kinase): Z-score -2.47
- POLDIP2 (DNA polymerase delta interacting protein 2): Z-score -2.64
- HSPE1 (heat shock protein family E (Hsp10) member 1): Z-score -2.68
- ALDOA (aldolase, fructose-bisphosphate A): Z-score -2.68
- FAM25C (family with sequence similarity 25 member C): Z-score -2.88
- UCK2 (uridine-cytidine kinase 2): Z-score -2.9
- HSPA5 (heat shock protein family A (Hsp70) member 5): Z-score -3.79
- IARS2 (isoleucyl-tRNA synthetase 2, mitochondrial): Z-score -3.92
- PRPF8 (pre-mRNA processing factor 8): Z-score -4
- BCL2L1 (BCL2 like 1): Z-score -4.76
- G6PD (glucose-6-phosphate dehydrogenase): Z-score -5.03
- GPX4 (glutathione peroxidase 4): Z-score -6.21
